Gene list: CPC014 MCF7 6H-BRD-A52193669-10.0
Species: Homo sapiens
Database: Enrichr library LINCS L1000 Chem Pert
Set type: genes differentially expressed after treatment with a drug or compound
Resource: https://clue.io/

Up-regulated or higher (148):
- AASS (aminoadipate-semialdehyde synthase)
- ABCA5 (ATP binding cassette subfamily A member 5)
- ABCC8 (ATP binding cassette subfamily C member 8)
- ACTG1 (actin gamma 1)
- ADH5 (alcohol dehydrogenase 5 (class III), chi polypeptide)
- AGL (amylo-alpha-1,6-glucosidase and 4-alpha-glucanotransferase)
- AK2 (adenylate kinase 2)
- AKR1B1 (aldo-keto reductase family 1 member B)
- ALDH4A1 (aldehyde dehydrogenase 4 family member A1)
- AMDHD2 (amidohydrolase domain containing 2)
- ANGPTL2 (angiopoietin like 2)
- ANKRD10 (ankyrin repeat domain 10)
- AP2S1 (adaptor related protein complex 2 subunit sigma 1)
- APOE (apolipoprotein E)
- APOO (apolipoprotein O)
- AQP1 (aquaporin 1 (Colton blood group))
- ARG2 (arginase 2)
- ARHGAP33 (Rho GTPase activating protein 33)
- ARHGAP35 (Rho GTPase activating protein 35)
- ARID1A (AT-rich interaction domain 1A)
- ARL6IP1 (ARL6 interacting reticulophagy regulator 1)
- ART4 (ADP-ribosyltransferase 4 (inactive) (Dombrock blood group))
- ASPHD1 (aspartate beta-hydroxylase domain containing 1)
- ASRGL1 (asparaginase and isoaspartyl peptidase 1)
- ATG4B (autophagy related 4B cysteine peptidase)
- ATP10D (ATPase phospholipid transporting 10D (putative))
- ATP11A (ATPase phospholipid transporting 11A)
- ATP2B3 (ATPase plasma membrane Ca2+ transporting 3)
- BACE1 (beta-secretase 1)
- BAP1 (BRCA1 associated deubiquitinase 1)
- BATF (basic leucine zipper ATF-like transcription factor)
- BCLAF1 (BCL2 associated transcription factor 1)
- BIN2 (bridging integrator 2)
- BRMS1 (BRMS1 transcriptional repressor and anoikis regulator)
- BRWD1 (bromodomain and WD repeat domain containing 1)
- BSPRY (B-box and SPRY domain containing)
- BTN2A2 (butyrophilin subfamily 2 member A2)
- C11orf71 (chromosome 11 open reading frame 71)
- C1orf116 (chromosome 1 open reading frame 116)
- C1QA (complement C1q A chain)
- C2orf42 (chromosome 2 open reading frame 42)
- CACYBP (calcyclin binding protein)
- CCDC59 (coiled-coil domain containing 59)
- CCL25 (C-C motif chemokine ligand 25)
- CCND2 (cyclin D2)
- CCR9 (C-C motif chemokine receptor 9)
- CD44 (CD44 molecule (IN blood group))
- CDC27 (cell division cycle 27)
- CDC40 (cell division cycle 40)
- CDK17 (cyclin dependent kinase 17)
- CDKN2A (cyclin dependent kinase inhibitor 2A)
- CEACAM7 (CEA cell adhesion molecule 7)
- CEP104 (centrosomal protein 104)
- CHD8 (chromodomain helicase DNA binding protein 8)
- COL11A2 (collagen type XI alpha 2 chain)
- COL2A1 (collagen type II alpha 1 chain)
- COPZ2 (coat protein complex I subunit zeta 2)
- CREB1 (cAMP responsive element binding protein 1)
- CREM (cAMP responsive element modulator)
- CYLD (CYLD lysine 63 deubiquitinase)
- CYP3A43 (cytochrome P450 family 3 subfamily A member 43)
- DCUN1D4 (defective in cullin neddylation 1 domain containing 4)
- DDB2 (damage specific DNA binding protein 2)
- DGCR11 (DiGeorge syndrome critical region gene 11)
- DICER1 (dicer 1, ribonuclease III)
- DPYSL3 (dihydropyrimidinase like 3)
- DSG2 (desmoglein 2)
- EHD3 (EH domain containing 3)
- ELAC2 (elaC ribonuclease Z 2)
- ELF5 (E74 like ETS transcription factor 5)
- EN1 (engrailed homeobox 1)
- EPS8L1 (EPS8 signaling adaptor L1)
- ESR1 (estrogen receptor 1)
- FAM107A (family with sequence similarity 107 member A)
- FAM149B1 (family with sequence similarity 149 member B1)
- FAM153A (family with sequence similarity 153 member A)
- FGF5 (fibroblast growth factor 5)
- FOXC2 (forkhead box C2)
- GART (phosphoribosylglycinamide formyltransferase, phosphoribosylglycinamide synthetase, phosphoribosylaminoimidazole synthetase)
- GLP2R (glucagon like peptide 2 receptor)
- GPR107 (G protein-coupled receptor 107)
- GPR22 (G protein-coupled receptor 22)
- GPR65 (G protein-coupled receptor 65)
- GTF2E2 (general transcription factor IIE subunit 2)
- GYPA (glycophorin A (MNS blood group))
- H2BC4 (H2B clustered histone 4)
- HEMK1 (HemK methyltransferase 1, mitochondrial release factors N(5)-glutamine)
- HERC6 (HECT and RLD domain containing E3 ubiquitin protein ligase family member 6)
- HNF4G (hepatocyte nuclear factor 4 gamma)
- HNRNPAB (heterogeneous nuclear ribonucleoprotein A/B)
- HOMER2 (homer scaffold protein 2)
- HSP90B1 (heat shock protein 90 beta family member 1)
- HSPH1 (heat shock protein family H (Hsp110) member 1)
- HYMAI (hydatidiform mole associated and imprinted)
- INKA2 (inka box actin regulator 2)
- ITGA5 (integrin subunit alpha 5)
- ITGA6 (integrin subunit alpha 6)
- ITPR1 (inositol 1,4,5-trisphosphate receptor type 1)
- JPT2 (Jupiter microtubule associated homolog 2)
- KAT7 (lysine acetyltransferase 7)
- KHDRBS3 (KH RNA binding domain containing, signal transduction associated 3)
- KLHL21 (kelch like family member 21)
- KNL1 (kinetochore scaffold 1)
- LAP3 (leucine aminopeptidase 3)
- MBNL1 (muscleblind like splicing regulator 1)
- MELK (maternal embryonic leucine zipper kinase)
- MTTP (microsomal triglyceride transfer protein)
- NABP1 (nucleic acid binding protein 1)
- NALF1 (NALCN channel auxiliary factor 1)
- NOP16 (NOP16 nucleolar protein)
- NOTCH1 (notch receptor 1)
- NPEPL1 (aminopeptidase like 1)
- NREP (neuronal regeneration related protein)
- NUP93 (nucleoporin 93)
- ODR4 (odr-4 GPCR localization factor homolog)
- OR10H2 (olfactory receptor family 10 subfamily H member 2)
- P4HA2 (prolyl 4-hydroxylase subunit alpha 2)
- PGR (progesterone receptor)
- PLCB3 (phospholipase C beta 3)
- PNP (purine nucleoside phosphorylase)
- PPCDC (phosphopantothenoylcysteine decarboxylase)
- PRCP (prolylcarboxypeptidase)
- PRY (PTPN13 like Y-linked)
- PSMA7 (proteasome 20S subunit alpha 7)
- PTK2B (protein tyrosine kinase 2 beta)
- PTPRF (protein tyrosine phosphatase receptor type F)
- PWP1 (PWP1 homolog, endonuclein)
- RAD50 (RAD50 double strand break repair protein)
- RASL12 (RAS like family 12)
- REG1CP (regenerating family member 1 gamma, pseudogene)
- RER1 (retention in endoplasmic reticulum sorting receptor 1)
- RHOV (ras homolog family member V)
- SH3BP5 (SH3 domain binding protein 5)
- SLC19A4P (solute carrier family 19 member 4, pseudogene)
- SLC27A3 (solute carrier family 27 member 3)
- SLC52A1 (solute carrier family 52 member 1)
- SORBS3 (sorbin and SH3 domain containing 3)
- STIMATE (STIM activating enhancer)
- STXBP2 (syntaxin binding protein 2)
- SUV39H1 (SUV39H1 histone lysine methyltransferase)
- TAF1A (TATA-box binding protein associated factor, RNA polymerase I subunit A)
- TLCD3A (TLC domain containing 3A)
- UBE3B (ubiquitin protein ligase E3B)
- UTP14A (UTP14A small subunit processome component)
- VIPAS39 (VPS33B interacting protein, apical-basolateral polarity regulator, spe-39 homolog)
- WASHC4 (WASH complex subunit 4)
- ZC3H7B (zinc finger CCCH-type containing 7B)
- ZNF586 (zinc finger protein 586)

Down-regulated or lower (63):
ACO2 ACSF2 AFF1 ALDOC API5 APOC4 APRT ARID5B ASGR2 BAD BBIP1 CASKIN2 CCDC33 CCL5 CD164 CD3G CDC25C CLEC5A CMAS COPB2 CSTF1 DCAF8 DNAH6 DOK4 EGFR
FAM149A FFAR2 FGF18 FTSJ1 GABBR2 GAR1 GAS2L1 GPX1 HOXB8 HTT IDUA IGSF3 IPO7 KCNJ16 KCNK10 KIAA0509 KLK13 LPCAT4 LRRC15 MFNG NR3C1 NUS1P3 PDE4DIP PFKL PHC1
PIP4K2A PPAT PPIA SATB1 SLF2 SPAG7 TMEM97 TRAM2 TRAPPC14 ULK2 WWOX XPNPEP2 ZNF132
